Data Mining Paradigm Processes GSE100100 1
Mus musculus, Enrichr library RNAseq Automatic GEO Signatures Mouse

Study: GSE100100
Set type: genes differentially expressed between conditions of a GEO RNA-seq study

Up-regulated or higher (250):
Ablim3, Acer2, Acot7, Acox2, Acp3, Acsbg1, Adamtsl4, Aif1l, Akr1c18, Aldh1a3, Aldh3b3, Alox12b, Angptl4, Ank, Ankk1, Ano9, Anxa1, Anxa9, Apol7a, Arg1, Arhgap40, Arhgef10l, Artn, Asprv1, Atp2c2,
Atp6v0a4, Atp6v1c2, Aurkb, BC016579, Bcl2l15, Bcl3, Bin2, Blnk, Bpifc, Btc, Ca2, Cadm4, Ccne1, Cd200, Cd9, Cd99l2, Cdk1, Cdsn, Ceacam1, Cers3, Chtf18, Cldn23, Cldn3, Clu, Cnfn,
Col7a1, Cpe, Cpne5, Crabp2, Crnn, Ctsl, Cwh43, Cpn1, Cyp2b19, Cyp4f39, Defb14, Degs2, Dgat2, Dhcr24, Dhcr7, Dusp5, Ecm1, Edn2, Efemp1, Egr2, Elf3, Elf5, Elovl4, Endod1, Endou,
Epcam, Ephx3, Epn3, Eps8l1, Erfe, F2rl2, Faah, Fads3, Fam167a, Fbxo5, Fcho1, Fgfbp1, Foxo6, Foxq1, Fxyd5, G6pdx, Gabrp, Gas7, Gdpd1, Gdpd2, Gjb3, Gjb4, Glrx, Gltp, Gm11992,
Gm2a, Gpsm1, Gsdma, Gsta4, Homer2, Hopx, Idi1, Ifi44, IL1F9, Il34, Ildr1, Inava, Itpkb, Ivl, Kifc3, Klhdc7a, Klk6, Klk7, Krt18, Krt23, Krt7, Krt78, Krt79, Krt8, Krt90,
Lce1h, Lce1m, Lce3b, Ldlr, Lipe, Liph, Lratd1, Ltf, Ly6g6e, Lypd5, Mab21l4, Mal, Mall, Map3k6, Gck, Mapre2, Mboat1, Micall2, Mmp3, Mmp9, Moxd1, Pfn2, Msln, Mtrnr2l7, Muc15,
Mycn, Myl7, Ndrg2, Nes, Nfe2l3, Nherf1, Nrarp, Nrep, Olfm2, Olr1, Osgin1, Pacsin3, Padi1, Pbk, Pcsk6, Pfkfb4, Pgd, Pla2g4e, Plau, Plekhs1, Plet1, Plin2, Pnpla1, Pnpla3, Ppbp,
Ppfibp2, Prag1, Procr, Prom2, Proser2, Prss22, Prss27, Psapl1, Psca, Ptgs1, Pthlh, Ptk6, Rab11fip1, Rapgef3, Rhof, Rhpn2, Ripor3, Rnf222, Rrm2, Rtp4, S100a7a, S100a9, Sack1a, Sash3, Sbsn,
Scd2, Scel, Sdr16c6, Sdr9c7, Sema4f, Septin5, Serpina3e-ps, Serpina3g, Serpina3h, Serpina3i, Serpinb11, Serpinb8, Sh3kbp1, Sh3tc1, Sh3tc2, Siglecg, Slc15a1, Slc17a9, Slc2a1, Slc37a1, Slc45a3, Slc5a1, Slc5a9, Slco1a5, Slfn2,
Slpi, Smpdl3b, Sorcs2, Spns2, Sprr1b, Sprr2d, Sprr2e, Sprr2g, Sprr2h, Sprr2j-ps, Sprr3, Sptbn2, St3gal4, Tm4sf1, Tmem171, Tmem79, Tmprss2, Tnfaip2, Trex2, Upk3bl, Usp18, Vsig10l, Vtcn1, Wfdc2, Xkrx

Down-regulated or lower (250):
6820431F20Rik A3galt2 Abcb1b Abhd4 Abitram AC139131.1 Acan Acer3 Acot2 Adamts5 Adcy1 Adrb2 Aen Ahcyl2 Ajuba Ak4 Akap1 Amot Aoc2 Apol8 Arf2 Arhgap20 Arhgap35 Arvcf Atg14
Bbs4 Bdnf Bmp2 Bmper Btg2 C77370 Ca14 Cacnb2 Catsperg1 Ccdc117 Ccdc137 Ccdc57 Cdkn2aip Cecr2 Chd3 Chd5 Cilk1 Col11a2 Cpped1 Crebrf Ctnnal1 Cyp27b1 Dcn Dct Ddias
Ddit4l Depdc7 Dglucy Dll1 Dlx1 Dlx5 Dnase1 Dnhd1 Dst Dyrk3 Dzip1 Rho Eda2r Efnb3 Endov Ercc5 Espnl Fam124a Fam161a Fam171b Fat4 Faxc Fbxl16 Flrt2 Flrt3
Fndc8 Fzd10 Gclc Ggta1 Gjd2 Gli2 Gm10232 Gm12291 Gm13241 Gm18187 Gm18210 Gm29288 Gm43540 Gm6483 Gm6741 Gm8112 Gm8428 Gm8502 Gng3 Gtse1 Gulp1 Gxylt2 H1f5 Hdgfl3 Hgd
Hhipl2 Hoxc8 Ice2 Il1r1 Il6ra Ina Inka2 Itga1 Iyd Jag2 Kank1 Kansl1l Kcnc3 Kcng3 Klf11 Klhl22 Krt10 Lmx1b Lpin1 Lrig3 Lvrn Maoa Map2 Map3k14 Mark1
Masp2 Mcam Micu3 Mob3b Mras Mtm1 Mynn Myo15a Nfix Nfyb Nkx2-9 Nlgn3 Nog Notch1 Nr1d1 Nr3c1 Nr4a1 Nr4a2 Nr4a3 Ntn4 Oca2 Otud1 Otx1 Pakap Pappa
Pard3b Pcdh19 Pcf11 Pcnx1 Pcnx4 Pde5a Pdgfra Peli2 Per1 Per3 Phyhipl Pi15 Pitpnm2 Plagl1 Plod2 Ppm1e Prdm9 Prss23 Prss35 Psd Ptpdc1 Ptprd Ptx3 Pygm Rab11b-ps2
Rap2a Rev1 Rev3l Ric8b Rnf169 Rpl30-ps9 Rpl31-ps4 Saxo5 Scml4 Serpine2 Shd Sirpa Slc12a7 Slc16a11 Slc1a3 Slc24a4 Slc35f2 Slc39a6 Slc6a17 Smco3 Sp7 Stard9 Sulf2 Synm Syt14
Taf1a Tbc1d12 Tceanc Tdrp Tef Tenm4 Tent5a Tex15 Thap2 Thbs2 Tjap1 Tmem229a TMEM28 Tmtc1 Trim63 Trim7 Trp53inp1 Trp73 Trpm1 Ttll3 Txnip Tyr Unc80 Utp14b Vcp-rs
Wdr35 Wif1 Wnt3 Yy2 Zbed6 Zbtb24 Zfp1006 Zfp1007 Zfp113 Zfp12 Zfp316 Zfp346 Zfp382 Zfp553 Zfp655 Zfp677 Zfp711 Zfp780b Zfp799 Zfp874a Zfp953 Zfp956 Zfp958 Zrsr2-ps1 Zscan21
